Lovastatin-1500 mg/kg in Corn Oil-Rat-Kidney-1d
Rattus norvegicus, Enrichr library DrugMatrix

Set type: genes differentially expressed in rat or human cells and tissues after a compound
Resource: https://ntp.niehs.nih.gov/drugmatrix/

Up-regulated or higher (293):
Npc2, Kmo, Anapc2, Ldha, Swi5, Fmc1, Tln2, Scnm1, Msrb1, Rarres2, Ftcd, Arpc1a, Smagp, LOC100910973, Cct2, Tmem11, Skic8, G3bp2, Snrpb, Tceal9, Yrdc, S100a4, Spop, Ndufb11, Rita1,
Polr2i, Dnaja2, Cav1, Rpl39, Rhot1, Cfap36, Fhl1, Lyz2, Use1, G0s2, Ssna1, Lhpp, Cdk5, Smc3, Ppfia4, Dnpep, Rbm39, Rps3a, Tyrobp, Mrps25, Upb1, Ndufs7, Snw1, Ndufb5, Creld2,
Perp, Lsm5, Slc25a45, Tagln2, Gadd45gip1, Dusp2, Cdc42, Btf3, Ehhadh, Calml4, RGD1561181, Gbe1, Stmn1, Ndufb8, Clta, Rps5, C1h11orf58, Fbxo9, Pgcka1, Mcee, Sdhb, Gsta3, Mrpl27, Gnb1, Kmt2b,
Smim8, Hprt1, Chpt1, Psmb4, Araf, Rai14, Stmp1, Apoo, Kcna2, Rps11, Adtrp, Selenoh, Dcxr, Rab11a, Commd8, Hmgn1, Hddc3, Ndufb7, Sparc, Ifrd1, Col6a3, Rps6, Ntaq1, Retreg1, Psma2,
Tle5, Cdkn2c, Mterf4, Sertad1, Pbld1, Snrpel1, Fcnb, Arfgef1, Idi1, Pxmp2, Ca3, Commd6, Pmvk, Clec4a3, Mrpl32, Mrfap1, Mrpl21, Samd9, Nptxr, Sert1, G6pc1, Ube2b, Cib1, Ndufs2, Hmgb1,
Cmbl, Rrp7a, Tmem150a, Mgat3, Plaat3, Glrx3, Psmb7, Ren, Pecr, Rps17, Comt, Mgmt, Pip4k2c, Ibsp, Atp6v0b, Acaa1b, Ankrd13c, Acyp1, RT1-Da, Eci3, Krt7, Mtx2, Mrps12, Ndufv2, Psmd6,
Psma5, Amfr, Usp21, Hnrnpk, Washc3, Mif, Hspa8, Smad5, Pdcd2, Cryab, Sec23b, Hexa, Plpp6, Rpl32, Katnbl1, Spp2, Sap30bp, Gclm, RGD1564906, Hpgd, Vps51, Atp5pb, C1qc, Ttc1, Fxyd2,
Adora3, Bola1, Rbm3, Pabir1, Gadd45a, RT1-DMb, Clpx, Mrps31, Auh, Samm50, Fastkd2, Psme2, Cox7a2l, Cyp2e1, Grpel1, Rps10, Tacr1, Mrps5, Slc22a7, Hrg, Decr1, Sostdc1, Pgap6, Tpd52l2, Cd74,
Nprl2, S100b, Slc35b2, Hypk, Spag9, Lamtor2, Neurl2, Snn, Adora1, Rnls, Ciao2a, Lias, Cdkn1c, Ran, Uqcrh, Aif1, Fth1, Pck1, Isyna1, Bdh2, Ndufa3, Acaa2, Plpbp, Crb3, Ivns1abp,
Rps20, Tmem204, Gng13, Hopx, Emc3, Dnajc8, Rhoc, Rnaset2, Mrpl43, Rpl6, Wfdc2, Sar1b, Clybl, Mgst1, Ndufa10l1, Mat2b, Ccni, Hsd17b10, Ccl6, Tsc22d4, Manf, RGD1565157, Anxa1, Mrps35, Thap4,
Cpa3, Txn1, Mrps9, Mrpl45, Ppp2cb, Ubald1, Gpha2, Nat8f3, Hspe1, Lage3, Sod1, Atp5f1c, Rps15, Psmc2, Ube2v2, Cox5a, Hacl1, Luc7l2, Pklr, Chd8, Cavin3, Nme2, Bckdhb, Esd, Mgp,
Ppcs, Eif3h, Serbp1, Klf15, Grhpr, Mrpl9, Spcs3, Glyatl2, Tprg1l, Etfb, Son, Thnsl2, Ubxn6, Psma4, Rps8, Il33, Capn15, Ggh

Down-regulated or lower (307):
Rab11b, Dek, Psmd2, Cox7b, Serp1, Cbs, Aldh6a1, Pdcd6ip, Pnrc1, Nrbp2, Glmp, Gsta2, Selenop, Rbm8a, Ndufa5, Psph, Nherf1, Flna, Arl2bp, Nedd8, Ptger3, Tmed10, Klk1b3, Fbp1, Cltrn,
Tollip, Acox1, Vps25, Atp6ap2, Ankib1, Plekhb2, Irak2, Arid2, Hoga1, Slc22a18, Dusp7, Fbh1, Tmed2, Bex3, Ppp1cb, Rpl10, Hao2, S100a16, Rfc1, Akr1a1, Cul3, Slc22a1, Me1, Nr2f6, Banf1,
Ube2e2, Ak3, Galnt11, Ei24, Rpsa, LOC685548, Slc22a12, Tpm4, Pacc1, Pyroxd2, Rnf10, Dao, Immt, Col18a1, Eps8l2, Maf1, Emc10, Sypl1, Pnp, Egf, Atg12, Usp5, Cfl1, Crym, Slc38a3,
Mtmr4, Slc7a7, Ltbp4, Nnt, Pllp, Churc1, Slc3a1, Tmem50a, Zfp36l2, Zfp142, Rpl23, Ppp2r1b, Tubb5, Fads1, Timm13, C13h1orf115, Mrpl18, Myh9, Tubb4b, Sptbn1, Phldb1, Gdi2, Dmgdh, Fat1, Nlgn2,
Csde1, Ermp1, Vamp5, Bri3, Atp5mc1, Irf2bpl, Fbxw5, Gatm, Ctsh, Golga7, Uck1, Slc19a1, Commd9, Acad8, Pah, Cept1, Marf1, Acadm, Tspan3, Pgrmc1, Gucy1b2, Cxxc5, Tmem256, Shmt2, Stip1,
Pgam1, Prph, Abca2, Oxa1l, Btbd2, Slc27a2, Ninj1, Abhd14b, Aadat, Rida, Maf, Cryz, Copz1, Rnf5, Copa, Pdzk1ip1, Rb1, Cmpk1, Pttg1ip, Cela1, Trpm7, Xylb, Popdc2, Slc25a10, Vps4a,
Igfbp5, Acsm2, Mrpl17, Sod2, Slc48a1, H1f0, Pkig, Cxcl12, Prdx2, Aspg, Uckl1, Sdcbp, Tuba1b, Lrp2, Ctsd, Etnk1, Ahcy, Cyb5b, Mtss1, Hadh, LOC103690178, Lamp1, Sf3b2, Hnmt, Oplah,
Kiaa1191, Agxt2, Mpc1, Slc37a4, Eif4g2, Gstt3, Prdx1, Cbx6, Mrps16, Slc6a18, Canx, Slc29a3, Atp5po, Sumo3, Snx3, Vdac2, Nfe2l2, Htra1, Ugdh, Papolb, Srsf5, C17h6orf62-ps1, Mfn1, Dpp7, Cyb5a,
Coa5, Tff3, Rbpms2, Plcg1, Lrpap1, Cubn, Sdhd, Cpq, Ddc, Atp5mc2, Mbd3, Tjp1, C18h18orf32, Cisd1, Glul, Chmp6, Cox18, Pgk1, Sesn1, Calb1, Sephs2, Akr7a3, Odc1, Rnf19a, Fem1b,
Nedd4, Dio1, Neu1, Gpx3, Rpl10a, Slc6a8, Nisch, Rbbp7, Cs, Fbln5, Sgta, Camk2n1, Gabarap, Tsen34, Gclc, Csad, Tpp1, Trim28, Plpp2, Nedd4l, Ctbp1, Selenof, Slc22a2, Cth, Bkgd,
Cldnd1, Slco1a1, Enpep, Thada, Slc25a3, Atp1b1, Cltc, Ndrg1, Spp1, Fmo1, Uso1, Itm2c, Phb2, Idh3g, Ces1c, Dstn, Psat1, Hsbp1, Eif5, Apcs, Dusp3, Slc38a2, Ppp1cc, Tmem51, Ube2l3,
Mdh2, Hsd11b2, Ap2m1, Tns1, Dhtkd1, Tln1, Umod, Iah1, Babam2, Uap1l1, Ptgds, Timm23, Pdk2, Rnpep, Sae1, Cycs, Lmcd1, Txnip, P4hb, Igsf11, Ephx2, Bckdk, Ncaph2, Rps19, Pdia3,
UGT1A6, Epcam, Ppp3r1, Gk, Rack1, Ctsc, Prss8
